# CPC009 PC3 6H-acyclovir-10.0

Organism: Homo sapiens
Source: Enrichr library LINCS L1000 Chem Pert
Set type: genes differentially expressed after treatment with a drug or compound
Resource: https://clue.io/

Up-regulated or higher (52):
- MPZL1 (myelin protein zero like 1)
- ABR (ABR activator of RhoGEF and GTPase)
- TMEM230 (transmembrane protein 230)
- KAT8 (lysine acetyltransferase 8)
- COPS8 (COP9 signalosome subunit 8)
- FERMT2 (FERM domain containing kindlin 2)
- PIGF (phosphatidylinositol glycan anchor biosynthesis class F)
- EPHX2 (epoxide hydrolase 2)
- EXOSC4 (exosome component 4)
- PTPN21 (protein tyrosine phosphatase non-receptor type 21)
- ATP1B1 (ATPase Na+/K+ transporting subunit beta 1)
- KDM4A (lysine demethylase 4A)
- WASHC3 (WASH complex subunit 3)
- CHAC1 (ChaC glutathione specific gamma-glutamylcyclotransferase 1)
- CDC14B (cell division cycle 14B)
- DICER1 (dicer 1, ribonuclease III)
- ENPP1 (ectonucleotide pyrophosphatase/phosphodiesterase 1)
- PRDM16 (PR/SET domain 16)
- YME1L1 (YME1 like 1 ATPase)
- NCAPD2 (non-SMC condensin I complex subunit D2)
- TJAP1 (tight junction associated protein 1)
- COPS7B (COP9 signalosome subunit 7B)
- GCLC (glutamate-cysteine ligase catalytic subunit)
- CERK (ceramide kinase)
- ACAA2 (acetyl-CoA acyltransferase 2)
- CXCR4 (C-X-C motif chemokine receptor 4)
- CROCCP3 (CROCC pseudogene 3)
- IER3 (immediate early response 3)
- TXNRD1 (thioredoxin reductase 1)
- GOLT1B (golgi transport 1B)
- ZNF493 (zinc finger protein 493)
- MYCBP (MYC binding protein)
- TAF4 (TATA-box binding protein associated factor 4)
- WSB1 (WD repeat and SOCS box containing 1)
- CAST (calpastatin)
- DYNLT3 (dynein light chain Tctex-type 3)
- HLA-DRA (major histocompatibility complex, class II, DR alpha)
- GPD2 (glycerol-3-phosphate dehydrogenase 2)
- TNFRSF9 (TNF receptor superfamily member 9)
- BSPRY (B-box and SPRY domain containing)
- SNX11 (sorting nexin 11)
- CUL9 (cullin 9)
- EI24 (EI24 autophagy associated transmembrane protein)
- IGHMBP2 (immunoglobulin mu DNA binding protein 2)
- NRXN2 (neurexin 2)
- MSX1 (msh homeobox 1)
- SYNRG (synergin gamma)
- SMPD1 (sphingomyelin phosphodiesterase 1)
- PRKX (protein kinase cAMP-dependent X-linked catalytic subunit)
- RPAIN (RPA interacting protein)
- H2BC8 (H2B clustered histone 8)
- PHKA1 (phosphorylase kinase regulatory subunit alpha 1)

Down-regulated or lower (31):
H4C4, GPX1, LYRM1, ABHD5, NTRK2, REX1BD, FGFR2, HSBP1, DDX60, HCG4B, CLDN7, ARL6IP1, BABAM2, IFNA2, EN1, CPS1-IT1, EPB41L1, ADRB3, COL8A1, CENPM, BAHD1, DHRS2, HLF, ARHGAP33, SLC38A6,
GNG11, POP5, RNASEH2A, RHOV, SERPINB3, ARHGAP35
